Organism: Homo sapiens
Source: Enrichr library LINCS L1000 Chem Pert
Set type: genes differentially expressed after treatment with a drug or compound
Resource: https://clue.io/

Up-regulated or higher (9):
CDC14A DNAJC6 FSTL3 GABBR2 NOTCH1 OPLAH PLCB3 PTGDR TMCO1

Down-regulated or lower (11):
- AKR1B1 (aldo-keto reductase family 1 member B)
- ALMS1 (ALMS1 centrosome and basal body associated protein)
- BTN2A2 (butyrophilin subfamily 2 member A2)
- CAPN10 (calpain 10)
- CEP76 (centrosomal protein 76)
- DTNA (dystrobrevin alpha)
- HAVCR1 (hepatitis A virus cellular receptor 1)
- HNRNPAB (heterogeneous nuclear ribonucleoprotein A/B)
- IMPG1 (interphotoreceptor matrix proteoglycan 1)
- NCAPD2 (non-SMC condensin I complex subunit D2)
- SNHG20 (small nucleolar RNA host gene 20)

Gene list: CPC006 HT29 6H-gant 58-10.0
